# CPC006 AGS 6H-BRD-K12184916-0.63

Organism: Homo sapiens
Source: Enrichr library LINCS L1000 Chem Pert
Set type: genes differentially expressed after treatment with a drug or compound
Resource: https://clue.io/

Up-regulated or higher (58):
- ABCF2 (ATP binding cassette subfamily F member 2)
- ACOT9 (acyl-CoA thioesterase 9)
- ADAM10 (ADAM metallopeptidase domain 10)
- ADCY3 (adenylate cyclase 3)
- ADK (adenosine kinase)
- AGK (acylglycerol kinase)
- ANKMY1 (ankyrin repeat and MYND domain containing 1)
- ARHGAP33 (Rho GTPase activating protein 33)
- ARID4B (AT-rich interaction domain 4B)
- ASGR2 (asialoglycoprotein receptor 2)
- ATP2C1 (ATPase secretory pathway Ca2+ transporting 1)
- BCAT2 (branched chain amino acid transaminase 2)
- BIRC2 (baculoviral IAP repeat containing 2)
- BIRC3 (baculoviral IAP repeat containing 3)
- BRCA2 (BRCA2 DNA repair associated)
- CA14 (carbonic anhydrase 14)
- CA4 (carbonic anhydrase 4)
- CAPN10 (calpain 10)
- CCNA2 (cyclin A2)
- CD40 (CD40 molecule)
- CHRNG (cholinergic receptor nicotinic gamma subunit)
- CLEC4A (C-type lectin domain family 4 member A)
- CLEC7A (C-type lectin domain containing 7A)
- COL19A1 (collagen type XIX alpha 1 chain)
- COPS8 (COP9 signalosome subunit 8)
- CSTF1 (cleavage stimulation factor subunit 1)
- CTSE (cathepsin E)
- CTTN (cortactin)
- CYP2J2 (cytochrome P450 family 2 subfamily J member 2)
- DGAT1 (diacylglycerol O-acyltransferase 1)
- DTX2 (deltex E3 ubiquitin ligase 2)
- EIF5A (eukaryotic translation initiation factor 5A)
- FOSL2 (FOS like 2, AP-1 transcription factor subunit)
- FOXG1 (forkhead box G1)
- GDPD5 (glycerophosphodiester phosphodiesterase domain containing 5)
- GNA11 (G protein subunit alpha 11)
- GPER1 (G protein-coupled estrogen receptor 1)
- GTF2H3 (general transcription factor IIH subunit 3)
- HDAC6 (histone deacetylase 6)
- HERC5 (HECT and RLD domain containing E3 ubiquitin protein ligase 5)
- HGF (hepatocyte growth factor)
- HK1 (hexokinase 1)
- IGF1R (insulin like growth factor 1 receptor)
- IL13RA1 (interleukin 13 receptor subunit alpha 1)
- KCNQ3 (potassium voltage-gated channel subfamily Q member 3)
- KDM4A (lysine demethylase 4A)
- NPAS1 (neuronal PAS domain protein 1)
- PKP3 (plakophilin 3)
- PLEKHH3 (pleckstrin homology, MyTH4 and FERM domain containing H3)
- PPFIBP2 (PPFIB scaffold protein 2)
- PRKAR1A (protein kinase cAMP-dependent type I regulatory subunit alpha)
- PTPN21 (protein tyrosine phosphatase non-receptor type 21)
- S100A13 (S100 calcium binding protein A13)
- SLC27A3 (solute carrier family 27 member 3)
- WIPI1 (WD repeat domain, phosphoinositide interacting 1)
- XK (X-linked Kx blood group antigen, Kell and VPS13A binding protein)
- ZNF787 (zinc finger protein 787)
- ZZEF1 (zinc finger ZZ-type and EF-hand domain containing 1)

Down-regulated or lower (73):
- PLSCR2 (phospholipid scramblase 2)
- MCTP1 (multiple C2 and transmembrane domain containing 1)
- TIMM9 (translocase of inner mitochondrial membrane 9)
- CDK16 (cyclin dependent kinase 16)
- NREP (neuronal regeneration related protein)
- HSPA13 (heat shock protein family A (Hsp70) member 13)
- ANKRD36BP2 (ankyrin repeat domain 36B pseudogene 2)
- NMT1 (N-myristoyltransferase 1)
- SLC3A2 (solute carrier family 3 member 2)
- DTNA (dystrobrevin alpha)
- DPF2 (double PHD fingers 2)
- RFPL2 (ret finger protein like 2)
- NRG1 (neuregulin 1)
- AURKA (aurora kinase A)
- EDA2R (ectodysplasin A2 receptor)
- KCND3 (potassium voltage-gated channel subfamily D member 3)
- HLA-B (major histocompatibility complex, class I, B)
- UBE3B (ubiquitin protein ligase E3B)
- ATP2B2 (ATPase plasma membrane Ca2+ transporting 2)
- HUS1 (HUS1 checkpoint clamp component)
- SLC22A1 (solute carrier family 22 member 1)
- PREPL (prolyl endopeptidase like)
- ABHD2 (abhydrolase domain containing 2, acylglycerol lipase)
- CALM1 (calmodulin 1)
- WNT7A (Wnt family member 7A)
- SOD2 (superoxide dismutase 2)
- NQO2 (N-ribosyldihydronicotinamide:quinone dehydrogenase 2)
- HAVCR1 (hepatitis A virus cellular receptor 1)
- ATG4B (autophagy related 4B cysteine peptidase)
- SIKE1 (suppressor of IKBKE 1)
- HADHB (hydroxyacyl-CoA dehydrogenase trifunctional multienzyme complex subunit beta)
- ITCH (itchy E3 ubiquitin protein ligase)
- NCK2 (NCK adaptor protein 2)
- PPP1R14B (protein phosphatase 1 regulatory inhibitor subunit 14B)
- IFT81 (intraflagellar transport 81)
- EED (embryonic ectoderm development)
- CCNB1 (cyclin B1)
- FLNB (filamin B)
- TMEM109 (transmembrane protein 109)
- DTNB (dystrobrevin beta)
- AKR1B1 (aldo-keto reductase family 1 member B)
- RPL18 (ribosomal protein L18)
- HPRT1 (hypoxanthine phosphoribosyltransferase 1)
- BSPRY (B-box and SPRY domain containing)
- FNBP1 (formin binding protein 1)
- LPGAT1 (lysophosphatidylglycerol acyltransferase 1)
- ADRB1 (adrenoceptor beta 1)
- PRKACA (protein kinase cAMP-activated catalytic subunit alpha)
- RREB1 (ras responsive element binding protein 1)
- P4HTM (prolyl 4-hydroxylase, transmembrane)
- IL17RC (interleukin 17 receptor C)
- HK3 (hexokinase 3)
- LOC100508797
- SSTR3 (somatostatin receptor 3)
- SPINK2 (serine peptidase inhibitor Kazal type 2)
- HCG4B (HLA complex group 4B)
- CTNNA1 (catenin alpha 1)
- ERC2 (ELKS/RAB6-interacting/CAST family member 2)
- DNAH17 (dynein axonemal heavy chain 17)
- SPPL2B (signal peptide peptidase like 2B)
- VCAN (versican)
- URI1 (URI1 prefoldin like chaperone)
- COBLL1 (cordon-bleu WH2 repeat protein like 1)
- RGS5 (regulator of G protein signaling 5)
- ASF1A (anti-silencing function 1A histone chaperone)
- LHCGR (luteinizing hormone/choriogonadotropin receptor)
- KCNK7 (potassium two pore domain channel subfamily K member 7)
- ARSJ (arylsulfatase family member J)
- ITGA2B (integrin subunit alpha 2b)
- PLXNA1 (plexin A1)
- DPP6 (dipeptidyl peptidase like 6)
- MACF1 (microtubule actin crosslinking factor 1)
- APOE (apolipoprotein E)
